Organism: Homo sapiens
Source: Enrichr library LINCS L1000 Chem Pert
Set type: genes differentially expressed after treatment with a drug or compound
Resource: https://clue.io/

Up-regulated or higher (78):
ABCC3, ADRA1A, AK2, AKAP7, ALPK1, AOX1, APIP, ATP2C1, BECN1, BEX4, CA5BP1, CASQ2, CCL8, CDC42, CHML, CIAPIN1, CLCNKB, CLEC7A, COCH, COL4A3, CTRB2, CYP1A2, EIF5A, EPS8, FAM234B,
FGA, GJB3, H2BC21, HUNK, IGF2R, IL16, IL6ST, INO80B, IQCH, ITGB3, ITIH4, ITPR1, ITPR2, KAZN, KLK13, KRIT1, L1CAM, LAMC3, LDLRAP1, LHCGR, LONP2, LOX, MAP4K1, MAP4K5, MAPK13,
MBNL1, NPAS2, NPBWR2, NQO2, NR2F6, NRIP3, NUBP2, OGFRL1, OGT, OSBPL7, PGRMC1, PIN1, PMP22, PNLIPRP2, PNOC, PPID, PPP1R9A, PTPN13, PTPRC, SNTB2, ST3GAL6, TGM2, TMEM161A, TMEM50A, ZFAND5,
ZSCAN32, ZWILCH, ZWINT

Down-regulated or lower (69):
A1CF, ABCA5, ABCA6, ADA, ADH5, AMACR, AP1M2, ARHGEF7, ARID5B, ARIH1, ARL6IP1, ARTN, ASIC2, ASMTL-AS1, ATG9A, ATP5MG, B4GALT4, BAIAP2, BBIP1, BHLHE40, BMP7, BTF3P11, BTG3, CALM1, CARMIL1,
CCHCR1, CCR9, CD63, CD84, CDKN1C, CEP83, CLDN7, CLU, CREB3L1, CTRL, DCAF8, DHRS7, DTNB, DYRK1B, EGF, ENSA, ERG, FDFT1, HAT1, HLF, HLTF, ICAM1, IFT81, IPO13, JADE2,
KIF14, KLHL21, MIA2, NISCH, NNT, PAK4, PCBD1, PPIL2, RAC2, SH3BP5, SMNDC1, STAT5B, TFDP1, USP14, VAMP3, ZSCAN12, ZSCAN16, ZYX, ZZEF1

Set: CPD002 PC3 6H-doxorubicin hydrochloride-10.0
